Set: RAN-05
Species: Homo sapiens
Database: Enrichr library LINCS L1000 Chem Pert Consensus Sigs
Set type: genes differentially expressed after treatment with a drug or compound
Resource: https://maayanlab.cloud/sigcom-lincs/#/Download

Up-regulated or higher (248):
ABCA8, ABCG1, ABLIM1, ACAT2, ACSL4, ACYP2, ADGRG6, ADH1B, ADI1, ADIPOQ, AFP, AGTR1, AHNAK, AHSG, ALB, ALCAM, ALDH2, AMBP, ANG, ANXA1, ANXA10, APOA2, APOB, APOH, AREG,
ARHGAP29, ASAP2, ASNS, ATF4, ATP2C1, ATP9A, AZGP1, BLNK, C3, CALB1, CALML5, CCL20, CD55, CDH6, CDK14, CDK19, CEMIP, CFB, CFI, CLDN1, CLDN4, CLIC4, CLIC5, CLTB, COBLL1,
COL9A2, CRYBG1, CST6, CUTA, CXADR, CXCL14, CYP1B1, DDIT4, DDX3Y, DEFB1, DEGS1, DEPP1, DHRS3, DIPK1A, DNAJC10, DPP4, DRAM1, DSG1, DSP, DUOX2, DUSP3, DUSP4, EFNA1, EHF, EIF1AY,
EIF2S2, EMP1, EPB41L4B, EYA2, F3, FABP1, FABP4, FAM171A1, FDFT1, FN1, FOLR1, FOSL1, FST, FSTL1, FXYD3, GABRP, GDF15, GNAS, GPRC5A, GPX1, GRB7, GREM1, GTF3A, HACD1, HERPUD1,
HIGD2A, HINT1, HLA-B, HMGA1, IFI16, IFI44, IFI44L, IFITM1, IFITM3, IGFBP1, IL11, IL1A, IL1RN, IL6, INHBA, INSIG2, ISG20, ITGA6, ITGB1, ITGB4, ITIH2, ITPRID2, JAG1, JCHAIN, JUP,
KDM5D, KLK11, KRT14, KRT17, KRT5, KRT7, KRT81, KYNU, LAMTOR5, LEPR, LGALS1, LGR5, LIF, LIMCH1, LOX, MAFF, MET, MFAP5, MMP11, MMP7, MSLN, MSMO1, MT1F, NEBL, NPEPL1,
NPY1R, NRN1, NT5E, NUP85, OBSL1, OSBPL3, PAH, PALMD, PHF11, PHF20, PHGDH, PHLDA2, PIEZO1, PIH1D1, PKP2, PLPP2, PLS3, PMEPA1, PPM1H, PRAME, PROM1, PRSS8, PSCA, PSMB8, PTK2,
PTPRM, PTX3, PXDC1, RBP4, RFTN1, RNH1, RPL14, RPS4Y1, S100A2, S100A7, SCD, SCD5, SCEL, SCN3A, SCNN1A, SDC1, SDC2, SDC4, SEL1L3, SERPINA3, SERPINB2, SH3BP4, SH3YL1, SHB, SINHCAF,
SLC12A1, SLC2A10, SLC35G2, SLC6A14, SLC7A1, SLPI, SORBS2, SOX9, SPINT1, SPOCK2, SQLE, ST6GALNAC5, STAT6, STC1, SWAP70, SYBU, TACSTD2, TBC1D9, TCIM, TF, TFPI, TFPI2, TGFA, TGFBI, TJP2,
TM4SF1, TMPRSS3, TMT1A, TNFAIP3, TNFRSF12A, TNFSF10, TNS3, TPD52, TPM2, TRAF5, TRIM16, TRIM22, TSPYL5, UCHL3, UPK3B, VEGFA, VEGFC, VGLL4, VLDLR, VTCN1, WBP2, YPEL5, ZIC1

Down-regulated or lower (245):
ABHD6, ACAD8, ACAT1, ACOT7, ADGRG2, ADGRG3, AIM2, ALOX5AP, ANPEP, ATP6V1D, AURKA, AURKAIP1, BPI, BSG, C1QA, C1QB, C3AR1, C5AR1, C7, CAMP, CAPZB, CASP3, CBX1, CCDC86, CCL18,
CCL4, CCNA2, CD14, CD163, CD200, CD38, CDA, CDC20, CDC25A, CDH11, CEACAM6, CEACAM8, CENPX, CHI3L1, CHN1, CHORDC1, CITED2, CKB, CLC, CLEC11A, CLP1, COL15A1, CPOX, CREBBP, CRISPLD2,
CSAD, CST7, CTSG, CXCL13, CYBB, CYTIP, CYTL1, DAAM2, DCHS1, DDB1, DEFA4, DLAT, DLGAP5, DLK1, DPT, EGR2, EIF1AX, ELANE, ELAVL1, ENPP2, EPHA3, EXOSC4, FASTKD5, FCER1G, FCGR2A,
FCGR3B, FCHO1, FCN1, FEN1, FRAT2, G0S2, GAL, GAMT, GINS2, GLB1L2, GLG1, GNA11, GRAMD4, GRWD1, GTF3C4, GUCY1B1, GZMA, HCK, HES1, HLA-DPB1, HMBS, HOXB7, HOXC6, HPGD, HSPA1A,
HSPA8, HSPB8, IGF1, IGFBP4, IL2RB, IMPA2, ITGAM, ITM2A, KIAA0753, KIF18B, KIF20A, KLF7, KMT2A, LAPTM4B, LMNB1, LPCAT1, MAD2L1, MAGEA12, MAGEA3, MAGEA6, MAOB, MAP3K3, MARCKS, MATN2, MCM3,
MCM5, MCM6, MKNK1, MMP12, MMP9, MNDA, MPP1, MRPL16, MRPS2, MSRB1, MUC5B, MXRA5, MYO1F, NASP, NAV3, NCAM1, NCAPD3, NLGN4X, NLRP2, NPL, NR2F6, NUP133, P2RY13, PAEP, PAFAH1B1,
PBX3, PCNA, PDK3, PGD, PLA2G2A, PMM2, PMPCA, PPM1D, PPP2R1B, PPP2R5E, PRDX2, PRDX6, PRG2, PRKAR2B, PRKCB, PSMB3, PSMD2, PTGIS, PUDP, RAD23B, RAD51C, RAMP1, RARRES2, RBBP8, RBM25,
RCAN2, REV3L, RFC5, RGL1, RHOB, RHOBTB3, RIMS3, RNF144A, RPRD2, RRM2, S100A12, S100A9, SALL2, SAMM50, SAP30, SCGN, SDC3, SDHD, SELENBP1, SF3B4, SFTPA2, SFTPC, SGCD, SKP2, SLC19A1,
SLC27A2, SLC37A4, SLC6A8, SLCO2B1, SLIT2, SMC1A, SNRNP25, SNX10, SPAG5, SPON1, SPR, SRM, STUB1, STX3, TATDN2, TCEA2, TCN1, TEFM, TFF1, TFF3, THAP11, TIMM8B, TIMP2, TMEM164, TMEM176B,
TPSAB1, TPSB2, TRAPPC4, TREM1, TST, TTC39A, TUBB3, TUBB4B, TYMS, TYROBP, UBE4A, UNG, VCAM1, VPS72, VSIG4, WASF1, YWHAH, ZW10, ZWINT, ZZEF1
